Organism: Homo sapiens
Source: BioGRID ORCS
Library: Human CRISPR Library v.1.1 (CRISPRn, knockout, Cas9)
Format: Pool, negative selection
Genes scored: 17995
Analysis: BAGEL
Hit criterion: Score.1 (Bayes Factor) > 0.0
Study: Behan FM (2019), PMID 30971826

Hits (970):
WDR1, UBE2I, SNRPE, SNRPA1, SMU1, RPS29, RPS28, RPS18, RPL5, RPL34, RPL31, RPL21, RPL18A, RPL15, RGPD6, RBM39, RAN, PSMA6, PSMA1, PRPF19, POLD1, SNU13, NAA38, MAD2L1, HSPE1,
H2BC15, H2BC7, ERH, EIF1AX, DTL, DARS1, CCT4, KIF11, RPA1, PRPF38A, PLGLB2, PSMA2, CDC27, ABCE1, RPS12, RPS7, SNRPF, RPS23, PKMYT1, CDK1, LSM5, CDC16, SF3B6, POLR3B, LRR1,
SNRPD1, RPS21, POLR2B, SNRPG, PLK1, CCT6A, SF3B3, SBDS, RPS15A, RPL37A, YARS1, RPS4X, LSM2, SF1, RBM17, DHDDS, THOC2, PSMA3, SNRPD3, ACTR10, SF3B5, PFDN6, PRELID3B, UPF2, SPC25,
PSMC6, ISCU, LSM3, PHB2, RPS19, RPA3, RCC1, SARS1, BCL2L2-PABPN1, UBL5, SRP54, RBX1, ANAPC1, USP39, RPL8, CSE1L, NDUFC2-KCTD14, MTREX, ANAPC10, RPS8, RPL23, DAD1, PHB1, PCNA, CDC7,
SUPT16H, RPL6, SPC24, WDR33, NCBP2, PUF60, CENPK, FAU, EEF2, NARS1, PSMB3, CCT8, POLR2A, FBXO5, ATP6V0D1, XRCC6, LSM7, DONSON, CCT3, GTPBP4, BANF1, RPL13, CLP1, RPS11, SRSF3,
XAB2, AURKB, PAFAH1B1, TRAPPC3, POLR1F, COPB1, VCP, POLR2C, DDX56, IMP3, HNRNPC, PPIL2, CDK9, PSMB5, RPL11, RPS3, H2BC3, PCBP1, PRPF31, TRMT112, RBMX, RPL3, RPL27A, PPWD1, CENPN,
POLR3A, SEC61A1, RPF2, ORC6, SOD1, GSPT1, VPS28, SART3, NUTF2, SAP30BP, RPS20, NSF, RPL10A, LONP1, PSMD6, NOP58, COPS6, EFTUD2, EIF3A, GTF2B, EXOSC9, RPS14, FAM86B1, SRP19, PRIM1,
ATP6V1B2, INTS11, CFAP298, CIAO3, RPL17, MCM7, CPSF3, POLR2F, TUBG1, EIF2S3, GTF2E1, HAUS3, RPL36, RRM1, DNAJC11, CENPM, GINS1, RPL30, POLR3F, KIN, SMC6, TICRR, SRSF1, CDC20, POP5,
FARSB, EIF3F, AARS1, PSMA7, CDC123, KARS1, ATP6V0C, TXNL4A, ARL2, CRNKL1, MAK16, KPNB1, RPS15, NUDT21, COPS5, SEC61G, POLR1C, TUT1, CDC5L, UBA52, GPN2, QARS1, UBA1, RABGGTB, TNPO3,
EIF3B, POLR2K, CKAP5, NUBP1, MFAP1, COPA, NSL1, HNRNPK, CHEK1, SACM1L, BUD23, LARS1, RPS16, MED6, SLU7, LSM4, U2AF1, SF3A1, TIMM13, GNL3, TSR2, YJU2, RPA2, CARS1, INTS4,
COPB2, CCNK, RANGAP1, EIF4A3, CENPW, PSMB1, PSMC3, CDC23, PSMD12, POLR2G, TOP2A, NEDD1, EIF3D, ACTL6A, PPP1CB, DYNC1I2, SNW1, EIF2B4, PSMA5, EIF3I, ILF2, RACK1, PAM16, RBM14, CHAF1B,
PSMD14, CRCP, PRELID1, POLR2E, PHAX, NUP160, PMF1, SKP1, CHMP2A, SRSF7, SF3B4, RMP64, DDX59, U2SURP, DKC1, PPP1R8, TARS1, RRM2, SSU72, HSPD1, RPS9, POLR2H, RTF2, LTO1, SF3B2,
RPSA, MARS1, RPL32, COPZ1, PSMB4, PFDN2, RPL12, WDR70, ZNG1C, PSMB7, PSMD3, BCAS2, RPS5, NEDD8, RPL26, TARDBP, SKIC8, COPS8, PHGR1, PSMB2, PPP1R7, HNRNPL, RUVBL2, NPIPA5, ZNHIT2,
POLR2L, POLE2, RIOK1, ATP6V1E1, GGPS1, PRPF38B, RSL1D1, CCT2, SDE2, DDB1, RACGAP1, MZT1, DBR1, SNRNP200, POLR3K, VARS1, H2BC9, RPL14, MED11, DNM2, WDR43, TTC27, SMC1A, NAPA, PMPCA,
MED31, MCM2, TRNT1, RRN3, CTNNBL1, RPS27A, SF3A2, TOP1, NRDE2, BIRC5, WARS1, CCNA2, DHX9, VPS25, KRTAP5-7, DDX18, KAT8, INTS9, RAD51, BARD1, DUT, SNRPD2, NRF1, RPL4, RARS1,
WDR46, H2AC14, PPP1R12A, CTDP1, SNAPC1, DHX16, MTBP, RPL19, EXOSC6, FCF1, ALDOA, CENPE, RPS13, SNRNP25, EIF2B2, ANKLE2, GTF2A2, CINP, UBE2L3, EIF3C, CCT7, PPP3CB, PSMD7, SPOUT1, POLA2,
TONSL, PRC1, ATL2, MEPCE, SENP6, ZNF98, U2AF2, XRCC5, NPLOC4, NUP93, DDX10, RPS24, ABCB7, RPL38, H2AC16, SNAPC4, PYROXD1, SAMM50, NCBP1, NHP2, TUBA1B, VIRMA, PRPF4, RUVBL1, RPLP2,
COX19, NUF2, RPLP0, WDR3, SNRPB2, PSMA4, ALG11, SIN3A, EIF4E, TOMM22, TPT1, RPP14, XPO1, BIRC2, TSG101, NIFK, POLR2D, GRPEL1, EIF2S1, IGBP1, RPL18, SSB, ALYREF, SMG1, NAA15,
COPS4, RFC4, RPP38, FAM133B, EXOSC3, TTC1, SS18L2, SRSF2, DDX54, SNRNP27, CDK7, UBTF, GARS1, SF3B1, AAMP, BUD31, DNAJA3, UBB, WDR82, CDT1, GPN1, HCFC1, KRR1, TRAPPC11, RPL7L1,
CDK11A, MCM3AP, DHX15, TOPBP1, NFS1, EIF2B3, RPS6, PWP2, SCD, SON, MED4, RAD21, RFC3, DGCR8, COPS2, PMF1-BGLAP, RPL35, CDC6, SNUPN, EEF1A1, ATP6V1G1, AQR, SEC13, KANSL2, CWC22,
LYRM4, LCE1A, ANAPC4, COX17, PSMD1, CHAF1A, NUP98, RNF113A, SRRT, NSA2, POTEI, RFC5, SNF8, NOP14, IQCB1, SPDL1, YBX1, RBMX2, RGS13, NACA, NOP16, CHMP6, INO80, H2BC4, RPL27,
PTPN11, DSN1, ARCN1, CDC42, DPH3, PPP1R11, SNAPC3, CDC73, DDOST, SAP18, PCBP2, EIF5, MPHOSPH10, BRF2, TBCA, KCMF1, DHX37, SAE1, TP53RK, EIF4A1, HJURP, VPS37A, TRAPPC8, BET1, SDAD1,
TIMELESS, GPKOW, DDX47, PCID2, POMP, BRF1, SCFD1, TIPIN, MAD2L2, TRMT11, MED28, TOP3A, SEM1, RAMAC, ATP5F1C, EXOSC4, EIF6, GNL2, RPP40, MRPS10, CCNH, RPL36A, GPS1, UXT, RPAP1,
SUPT5H, DDX20, PRPF8, TANGO6, TTK, POLD3, CSTF3, HAUS1, CACTIN, RPL13A, INTS8, DYNC1H1, EIF3CL, SMG6, SOX2, WDR75, CDC45, TFIP11, H2AC17, RIOK2, MDN1, EIF2S2, WEE1, CHMP5, NIP7,
URI1, CLSPN, SMNDC1, NKAP, SKA1, RNF4, USP5, EIF3M, GRB2, PAK1IP1, GINS2, LSM6, RPL7, CUL3, TPR, PGAM4, IFNA4, SYS1, BNIP3, DAZL, RHEB, RRP1, EIF1AD, FARSA, RNPS1,
LIN52, USPL1, FKBP1A, NDC80, POP1, RBBP6, ABCF1, KRTAP19-6, EPRS1, GMNN, NMD3, MAP2K4, NVL, PISD, ATP5F1D, NCAPD2, DHX36, FECH, CCT5, TAF6, FAM32A, TUBA1C, RFC1, ZCCHC9, USP37,
KIF23, NAT10, SUCLA2, PRPF40A, H2AC15, YAE1, EIF3G, DEFB103A, LETM1, IFNA5, ELP2, SUPT6H, UBE2M, NSMCE2, CENPC, URB2, STXBP3, CPSF2, HGS, MED20, EXOSC2, RBBP5, POP4, NUP133, ZMAT5,
RPL22, HNRNPM, HAUS8, RPS25, NOL10, DDX21, UTP25, TFDP1, AFG2A, OGT, SEH1L, RPP21, RPL7A, SHLD2, CPSF6, NUCLEOLIN, TOMM40, NOL6, ZNG1A, KRTAP9-4, TCOF1, PRKRIP1, ESPL1, NUP35, WDR12,
ATR, MYC, CHERP, POLR3C, RBM25, CIAO2B, POLD2, SNAP23, MCM10, GTF2H2C, SLC9B1, COIL, RCL1, MED17, CLTC, ATP6V1H, ATP6V1F, PSMD13, VDAC1, HAUS6, ATP6V1D, EEF1G, BUB3, PPAN, GEMIN5,
MRPS11, SYMPK, NPAT, HSPA8, UTP4, SGO1, MCM5, RPL35A, MRPS14, ZBTB35, ANAPC2, MED7, POLA1, TAF12, GTF2A1, TAF10, CIAPIN1, HYPK, RAC1, POLR1B, ATP5MJ, PTPN23, DCTN5, PRMT1, UBE2H,
PSMC1, YKT6, BCCIP, NPM1, H3-4, PPA1, TUBGCP3, SHLD1, ALG13, HAPSTR1, MRPL45, RPLP1, ZNF431, PDCD7, PRPF6, SMC5, RSL24D1, UQCRQ, CENPI, STX18, KNL1, MRPL34, KRTAP4-11, AHCTF1, CAB39,
SPCS2, PRPF18, BORA, LAS1L, TUBGCP6, VNN2, EXOSC7, TRRAP, KIF18A, GEN1, SMC4, MIX23, SRRM1, FIP1L1, RTEL1, AURKA, CTCF, SRBD1, NOB1, ARPP19, KRTAP5-10, MAX, DHX8, FAM133A, UBE2V1,
PPIAL4G, RRP9, PWP1, THOC7, UFD1, ARFRP1, YWHAE, RRP15, KLF16, LCE2A, HINFP, BYSL, DEFB129, MED30, NUP214, CRLS1, FAR2, CLNS1A, PLA2G10, THOC5, SMC3, PNN, TPX2, UBE2D3, FSAF1,
POP7, PDRG1, MAGOH, DCTN3, EEF1B2, CACNG2, ANAPC5, SMARCE1, SURF6, ARHGAP11A, GTF2F2, ERCC2, SNX6, SF3A3, EXOSC8, RPAP2, PSMG4, ERCC3, BOP1, DDX52, POM121C, COX20, MED10, DDX49, RPP30,
ZNF285, GGTLC2, GAPDH, ALG14, DIS3, WDHD1, NRDC, EWSR1, SRPRA, UGT1A5, KIAA1143, UTP14A, KRTAP5-6, ISCA2, RNF20, MAT2A, HAUS7, TCEAL7, NCKAP5L, OIP5, SRP9, CDC37, BOLA3, UBA2, KRTAP5-11,
USP46, CNOT3, ARPC4, RPAP3, POLE, SETD1A, SPDYE1, ATP6AP2, CHMP3, NAA10, MRPL36, ZNF222, CCDC174, COQ4, SPCS3, UBE2D2, SSRP1, UBE2C, OPA1, TCP1, TTF1, TUBGCP4, HTATSF1, HSPA5, MED27,
9142, H2AC6, PDCD11, MCM6, TMED10, TAMM41, EIF2B5, SNRPB, POLR3E, DDX5, MMS22L, NUS1, CCDC12, AFG3L2, VPS50, PSMG3, MRPS5, SCG5, APIP, TACC3, ELOC, NELFCD, INTS7, WDR5, TRAPPC2,
POC1B-GALNT4, GBF1, WDR36, TRAPPC5, NUCKS1, SPINK14, THAP1, DNAJC8, MCPH1, INTS3, TAF1A, CCDC59, FDX2, NSMCE3, MRPL48, BMS1, PRPF39, NUCB2, DNAJB6, EHMT2, CENPA, ACTR3, RMP24, ILF3, ISY1,
NAE1, USP10, CIAO1, DUXA, KANSL3, PREB, MT1E, FCGR1BP, SLC25A40, MIS18BP1, PSMB6, ALG1, ARGLU1, SYF2, METTL16, EIF3E, HSPE1-MOB4, ZNF705G, GOT2, ZBTB17

Screen: Cell-essential genes in SKN-3
Genes with a Scaled Bayesian Factor (BF) greater than 0 were identified as fitness genes (hits) for this cell line in this CRISPR screen. The modified BAGEL analysis computed gene-level BFs by the sgRNAs by averaging them instead of summing them. A 5% FDR threshold was used.
Cells: SKN-3 (Head and Neck Squamous Cell Carcinoma Cell Line)
Setup: Timecourse, 14 Days
Phenotype: cell proliferation
